Psoriasis susceptibility loci, PMC4676906 (Table1)
Homo sapiens, Enrichr library Table Mining of CRISPR Studies

Study: PMC4676906
Set type: hits from tables of published CRISPR screens

Genes (16):
- ZC3H12C (zinc finger CCCH-type containing 12C)
- ZMIZ1 (zinc finger MIZ-type containing 1)
- UBE2L3 (ubiquitin conjugating enzyme E2 L3)
- RIGI (RNA sensor RIG-I)
- ELMO1 (engulfment and cell motility 1)
- IFNLR1 (interferon lambda receptor 1)
- NFKBIA (NFKB inhibitor alpha)
- RNF114 (ring finger protein 114)
- ETS1 (ETS proto-oncogene 1, transcription factor)
- TNFAIP3 (TNF alpha induced protein 3)
- RUNX3 (RUNX family transcription factor 3)
- B3GNT2 (UDP-GlcNAc:betaGal beta-1,3-N-acetylglucosaminyltransferase 2)
- CARD14 (caspase recruitment domain family member 14)
- ERAP1 (endoplasmic reticulum aminopeptidase 1)
- TAGAP (T cell activation RhoGTPase activating protein)
- KLF4 (KLF transcription factor 4)
